Organism: Homo sapiens
Source: Enrichr library LINCS L1000 Chem Pert Consensus Sigs
Set type: genes differentially expressed after treatment with a drug or compound
Resource: https://maayanlab.cloud/sigcom-lincs/#/Download

Up-regulated or higher (244):
RPS4Y1, ABCC4, CNOT7, ARHGAP22, TYRP1, ZNF217, MPZL2, SMAD1, GYS1, NUSAP1, CLCA2, RCAN2, FGFR3, PMM2, FABP7, KDM5D, SC5D, ITGA8, CXCL10, BMP2, VTCN1, AMD1, SEMA3C, RIPK4, ELN,
KCNE4, ATF3, VCAM1, PCOLCE2, TNS3, XPO7, POSTN, UAP1, CADM1, GNAS, S100A8, PRR16, AUTS2, STAM, SPRED2, MAPK6, ENC1, ABCE1, ANP32E, HACD3, PFN2, SELENOP, MAP7, TSPYL5, FUCA1,
NAMPT, GEM, TOP2A, TACC3, AKR1C3, CEACAM8, DLC1, RRM2, GUCY1A1, EFNB2, DSE, CD84, IGFBP6, CREB1, MLF1, SVIL, STUB1, IGSF3, CDCA4, CENPU, GPX3, KDELR2, FTH1, RBM47, CIT,
MSRB2, SPRY2, ZSCAN18, KCTD9, MCM10, ODC1, FIS1, PITX1, NNT, TNNC1, TIMP3, TVP23B, CYCS, KHNYN, CCNA2, GPC3, MAFB, MAD2L1, IDI1, DBF4, MEIS2, STC2, KIF4A, DPYSL2, SMYD3,
CYP1B1, UBL3, CCL19, USP1, PTP4A3, DDX3Y, SPAG1, ADAMTS1, RBM3, PERP, CKAP4, CKB, RBPMS, ME1, KIAA0232, AKR1C1, PHLDA2, ANGPT1, MELK, AHSG, FGL2, TLR4, QPCT, IFRD2, CXCL9,
CYP4B1, PLBD1, IPO5, LGALS2, ACKR1, SUMO3, HIC2, ALDH3A1, DEPP1, ENO2, UBE2E3, ATP11B, KYNU, SRP72, CCL5, GNA11, FZD5, DCT, LTF, LAMC1, TBL2, GZMK, SNX7, COL4A6, BTG3,
FHL1, FBN2, APOA2, PBX3, STK26, CA9, APLP2, TIMM17B, HMGB2, PFKP, GCLC, COL4A3, TUBB6, CA12, CLEC7A, PIGA, FN1, TBC1D9, IL7R, MN1, ATP13A3, FOCAD, CCN3, KIF11, AURKB,
MYB, NFIC, CD44, CPVL, HDGFL3, ZNF274, YME1L1, CCNB2, NDN, RAMP3, MAGED1, CTSO, DPM3, CHEK2, PCCB, NOTCH3, IL1RN, UBP1, HILPDA, ADAMDEC1, PGD, SLC14A1, AFP, PLIN1, HOOK2,
MET, TUBB4B, MCUR1, ARPP19, PCLAF, AKR1C2, HLA-DQA1, TMEM38B, PEG10, GTPBP4, DSP, MOK, SIK1, FOXG1, C1GALT1, IMPA2, HAS2, PKM, ADM, CSTA, LAMB1, EREG, RPS5, TTC3, PRKD3,
USP9Y, RIT1, TNC, ZNF512B, IGFBP3, POLR2L, NKX3-1, KIT, ASPH, PRMT3, HES1, HACD1, STC1, YTHDF1, TBC1D16, ADCY1, EIF1AY, SLC25A14, CDK1

Down-regulated or lower (244):
ABCA8, ABLIM1, ACP5, ACTA2, ADGRG2, ADIRF, AGTR1, AKAP12, ALDH1A2, ALDOB, ANO1, ANXA1, AOX1, AQP1, ARHGAP29, ARNT2, ASCL1, ASRGL1, ASS1, ATP1A2, AZGP1, BAX, BPHL, BSDC1, C1QTNF3,
CA2, CA6, CALCRL, CALHM2, CARHSP1, CASP10, CD200, CD55, CDH2, CDK17, CEACAM1, CEACAM5, CEACAM6, CEMIP, CFI, CHGB, CHN2, CHRDL1, CLDN10, CLDND1, CLEC11A, COBL, COL14A1, CPS1, CRABP1,
CTH, CXCL14, DCN, DCXR, DEFB1, DMBT1, DNAJA3, DNAJB4, DNAJB6, DNAJC12, DPP4, ECM2, EDN3, EIF2S3, EIF4EBP1, EIF5A, EMX2, ENPP1, EPCAM, EPHB2, ERAP2, ESR1, ETHE1, ETS1, FDXR,
FGFR1, FGFR2, FMOD, GAD1, GALNT6, GATM, GC, GDF15, GOLGA8H, GPM6A, GRAMD1C, GRB7, GREB1, GREM1, GULP1, GYPC, HAL, HBB, HIP1R, HPD, HPGD, HSD11B1, HSD17B6, HSPA2, IFI27,
IFI6, IFIT1, IFIT3, IFITM1, IL17RB, INHBB, ISG15, ITM2C, KCNN4, KIAA0040, KLK10, KLK6, KLK8, KRT23, LAGE3, LAMC2, LAMP1, LCN2, LDLRAD4, LGALS1, LMCD1, LMO2, LONP2, LRRN3, MACF1,
MAGED2, MAOB, MBNL2, MGLL, MLPH, MMP1, MMP11, MMP3, MMP7, MSX1, MT1E, MT1F, MT1G, MT1H, MT1HL1, MT1M, MT1X, MT2A, MTUS1, MYRF, NCALD, NCAM1, NDRG2, NEDD9, NEFH,
NLGN4X, NNMT, NPEPL1, NPIPB3, NPY1R, NT5E, NTS, OASL, OLFML3, OPHN1, P2RX4, PAH, PCSK6, PDE4B, PDZK1IP1, PID1, PIPOX, PLAC8, PLIN2, PLPBP, PLSCR4, PODXL, PON2, PRKACB, PRSS3,
PSAT1, PTPRN2, PXMP2, RAB8B, RAMP1, RARRES2, RASL11B, RASSF2, RBP1, RGS10, RNASET2, RPS27L, RPS6KA1, RPS6KA2, SCG3, SCGB1D2, SCGB2A2, SCNN1A, SERPINA3, SERPINA5, SERPINB5, SERPINB9, SEZ6L2, SFN, SLC12A2,
SLC1A1, SLC26A2, SLC2A10, SLC30A1, SLC38A2, SLC39A8, SLPI, SNAP25, SP110, SPON1, SPP1, SRGN, ST3GAL6, STAR, STK10, SYBU, SYT1, SYT17, TCIM, TCN1, TENT5A, TEX10, TF, TFF1, TFF3,
TIMP1, TMEM100, TMEM59, TMT1A, TNFSF10, TNNT1, TPBG, TRIM2, TSPAN1, TST, TXNIP, VAT1, VSNL1, WASHC4, WIF1, ZBTB20, ZMAT3, ZNF652, ZYX

Gene set: A-769662
